NT5DC2
Homo sapiens, Harmonizome dataset LINCS L1000 CMAP CRISPR Knockout Consensus Signatures

5'-nucleotidase domain containing 2.  (NCBI Entrez Gene Database, 64943)

Link: https://ncbi.nlm.nih.gov/gene/64943
Set type: gene perturbation
Association: gene-gene associations by differential expression of gene A following perturbation of gene B
Measurement: gene expression by L1000 assay

Increased expression (250):
POSTN, MGP, UCHL1, DAPK1, ASPN, COL3A1, WASL, DCN, MBL2, DYNLL1, STK26, ENC1, AGAP1, COL5A2, FRS2, PROM1, TIMM22, CRIP1, ABCA8, CAPN2, GAS1, GNAS, ZDHHC11, CPM, NID2,
EML3, SPATA20, TCTA, ECM2, MTUS1, CD14, FNBP1, PLAAT3, TYMS, BRD2, LRRFIP1, MICAL2, KLF2, ITM2A, TGFB3, ZIC1, GOLGA8H, ZNF706, TSPYL5, KLF9, PEG10, S100B, CP, BEX1, GSR,
TRIP6, SPIN1, SCGB2A1, MDM2, KIF13B, CHP1, SFRP4, PLK2, ASPA, WDR7, AGR2, TRAPPC8, CFB, MFAP5, MMP1, TDO2, ANKRD11, TNFAIP6, SMYD3, IQGAP2, TENT5A, SIX1, DSP, SLC5A6, CYP26B1,
LGALS3BP, ACTA2, SYNE3, PFKP, SSBP2, CERT1, SLC26A2, NR2F2, S100A11, LYN, FOXD1, S100A10, PILRB, EIF4G1, SLC4A4, MEG3, AKR1C2, CELF2, ADH1B, RGS4, PDGFRL, BCL3, MNAT1, MIR22HG, LRRC17,
LUM, GAS7, ARHGAP29, MATN2, SPATS2L, TPPP3, STARD13, SMAD7, RARRES1, TNFRSF10B, MOK, TENM3, POLR2D, CYP1A1, SERPINB8, TWIST1, EPHX1, APOD, LGALS3, RBPMS, TIMP1, PPP1R13B, GATA6, ANXA4, SERPINF1,
MS4A6A, WASHC4, MACROH2A1, AMOTL2, NFAT5, DKK1, NDUFA3, FLRT3, ITGAM, ARL6IP5, MBD1, SSH1, UPK1B, SRSF5, KMT5B, ATP1A2, ADAM10, JMJD6, SPRY1, PER2, CFAP20, F13A1, PCNA, CALCA, DDR2,
NEK9, RDX, ST18, PIEZO2, VPS4B, PCDH17, AHR, CYBA, TIMP2, RELN, SLC2A10, SNAI2, PCLAF, COL1A1, NBPF10, DUSP10, LPAR1, TSPAN8, ANK2, ROCK1, NRCAM, COL1A2, LAMP5, CNOT7, CLEC11A,
NEAT1, GADD45A, CAPN6, MXRA7, RIDA, RGS5, NPIPA1, MUC16, G0S2, ME2, PLXDC1, PKD1P1, KIF1A, FN1, CDC45, LGMN, VTCN1, KIF5B, BARX1, SIDT2, GRK2, SOX9, ABHD3, BAG2, SPRY2,
COL16A1, NARS1, RGS19, GALNT2, PNMA1, ZFHX4, GPX4, FMO2, CDO1, PNMA2, DICER1, ALDH3A2, TMEM176B, PHYH, ELOC, COL6A2, ANPEP, GABRP, CUEDC1, DYRK2, ARHGEF6, ZNF91, OSBPL1A, THBS4, KLC1,
NAA15, SENP6, CSNK1A1, AP1S2, TMPRSS4, ABHD17A, RPP38, PLA2G2A, ANXA3, NOTCH2NLA, KRT19, CRY1, LAMA2, LRCH4, LMNA, GTF2E2, PPP2R2B, SLC2A6, SLC1A3, XAF1, CDR2L, TRIM22, HSPB8, PI4KA, KCNAB2

Decreased expression (248):
NT5DC2 CD40 JCHAIN EIF5A TMEM158 TXNDC9 SERPINE2 CAMK2N1 CPA3 SLC6A8 CEMIP WNT5A PRKACB EMX2 AQP3 CXADR ALCAM SMCO4 SDC1 LRP4 FABP6 SELENBP1 IKBKE PPBP SEL1L3
SPOCK1 ARNT2 IGFBP4 CXCR4 DUOX2 NELL2 FOLR1 PDZK1IP1 LPAR6 AIM2 GBP2 CLC NMU P3H2 CDH13 MS4A1 FCER1A PPP1R3C OSBPL10 PRSS21 CD27 PSAP PF4 IL7R ROBO1
BTG3 FST ARMCX2 EDN3 IFI16 PLA2G4A PDE4B SLC39A8 DNAJC12 PEA15 LTBP1 KLRB1 PLCB1 PRG2 HEPH NFE2L3 KRT15 RAD23B CASP10 GBP1 TFPI CLCA2 VAMP8 KRT13 MAL
PBX1 BIRC3 GRB7 PDE2A GALNT3 PSMC3 CDCP1 S100A7 DEFA5 CRYBG1 HCRT KRT20 RNF43 ADM IGFBP2 PRR15L FKBP4 SLC26A3 HLA-DOB ATP10B ADGRG6 NTS CXCL9 ACP3 TMEM45A
AXL GATA2 BCL11A NUSAP1 BAMBI ST3GAL5 GPD1L LYZ FOXF2 WFDC1 EEF1A2 MDK SLC47A1 LGALS13 TCIM DEFA6 CIAO3 MAOA DENND1B LY96 CHEK2 RBM3 CHN1 NPTX2 EXOSC7
PTGS2 TNFSF10 CA12 AHSP CLU SGK1 EFNA4 TKTL1 CD55 ID4 CENPE LINC00623 LTB ORC1 MAPKAPK3 CSTA TSC22D1 DLK1 LBH FZD10 INSIG2 CYTIP DMBT1 MMP7 RAB11FIP2
TFAP2C CARHSP1 SOCS1 NDN LMNB1 ZEB1 IDO1 ISG20 ANKS1B ITK POU2AF1 MFAP2 TRIM2 CH25H AGA ID1 ZHX2 HMGCS2 LEF1 NTRK2 DENND2B SLC4A1 TMED3 PLEKHA5 ARG2
HSPA4 PPP2R3A MXI1 HPGD SEMA3F TBC1D9 MSMO1 RASIP1 SEC63 FRZB C1R DAXX SERPINB9 SFRP1 LCK SH2B2 CD86 CDC25A PTK7 SRC PMM2 SRD5A1 FAM13A SOAT1 CA2
NETO2 EXOSC4 NRGN MMRN1 RTN2 DNASE2 CD3E LMOD1 SEMA5A KIF15 IL15 HBB PFKM ERI2 PID1 UROD RSL1D1 ARMCX6 CYP27B1 PTEN RASL11B GPA33 ENTPD1 KAT2B AKR7A3
FMO5 SLC5A1 HSD11B2 CASP2 GTPBP1 CDKN1C NGLY1 CDH3 OBI1 ANOS1 LTA4H MIPEP MCUR1 KIT CLCN3 FCRL2 DKK3 ACKR4 CCR2 DHCR24 PLPPR1 ACOX2 CPOX
